Silenced gene: EDEM3
Species: Homo sapiens
Database: CM4AI KOLF21J CRISPRi Gene Perturbation Atlas, Harmonizome

Up-regulated genes (245):
MILR1 FMO2 NPC1L1 AJM1 KLHL34 FGR HOXD1 ISM2 ESX1 SMIM43 AWAT1 HPRT1 ELMO2 GIMAP2 PCDHB11 C1QTNF9 PEAR1 SYT16 SLAIN1 GSC SULT1E1 SERP1 MYL4 SPINK6 RSBN1
COL19A1 IL17B NPR3 CMTM5 GDNF PSTPIP1 CELA2A CYP17A1 KCNE4 KIF17 CCDC172 C8orf74 CSGALNACT1 C4orf50 RIPK3 TLR6 VGF POLM PCDHGA7 NEO1 CFAP184 ZNF556 RUNX3 MYOT DRD5
PTGS2 MKRN3 TNFRSF14 SPRR1B NUFIP2 RAI14 MAB21L2 TEKT5 TMIGD3 OTP SRGN HES1 DDN MCCD1 KLRK1 TBC1D28 CTSF HEY1 TMEM192 MCHR1 GGT6 OR2A1 TMPRSS12 SSTR3 TSPAN19
CFAP97D2 HOXB2 BTLA CLEC17A FAM9B CCDC77 ANXA2R RAB44 TSGA13 NUTF2 S100A12 NAA10 ZBTB7B ANKRD33 KCNC2 RRP15 OTOP2 IKZF5 SYNE3 TEDC2 SERPINB7 GNLY CABP7 OR56B2 CHRNA6
RGPD4 POM121C ERFL SH3TC1 CLEC4G ATXN2 HSPA1L TTC39B LRRN3 ACTR3C BFSP2 WDR97 TRPM5 LGI3 CDH5 FAM246C FGF16 PI16 MAP3K7CL STK11 LEPROTL1 EPX ASCL2 NDUFB5 SERPINE3
AGK ERAL1 COXFA4L2 TBC1D12 TNIP3 PRG2 B3GNT5 PON1 BTNL2 C1orf105 SEL1L MEIKIN ZNF599 RLN3 CDH23 NANOS2 C22orf31 APOA2 GDPD5 CASQ2 GPR149 HELT FOXD1 HK3 PRCC
SYT5 TAS2R19 TMEM200A PCDHA8 LPO B4GALNT2 B3GAT2 TCF21 MSRB2 PTK6 TTLL13 FAM114A1 GPR179 SSH1 CCDC107 TSKS CIROP SRP72 NSG2 UMOD IRAG2 PGAM5 HDHD2 PACRGL MYF5
OSGEP TBATA HBEGF GNA15 GPR75 SND1 AGAP2 FAM163A DOK2 OVOL3 ALDH8A1 DYNLRB2 HMGB4 QRFP HLA-DQA1 TMEM40 ADRB1 TLDC2 WNT9B NACA2 DHDDS MS4A7 PKD2L1 VAV1 GJB3
SPOP RABEPK UPK3BL2 ABHD13 ARL14EPL MYH13 GPR150 C9orf152 SLPI INTS10 P2RY2 RTL5 SSTR5 WDR33 C2CD4A CREB3L3 ASF1B GPR85 SPDYE9 TM4SF20 ASRGL1 EBLN1 CFAP54 SKOR1 SLC22A16
CYP26B1 KNDC1 GPR6 CST7 AKR7A3 SMIM23 PALD1 PRR29 SPMIP11 ASPA MAL CSNK2A3 CCDC42 GPR35 WDFY4 FBXO3 YPEL3 MBNL1 CDKN2B NR2F1
